# LJP009 HEPG2 24H-GDC-0879-10

Organism: Homo sapiens
Source: Enrichr library LINCS L1000 Chem Pert
Set type: genes differentially expressed after treatment with a drug or compound
Resource: https://clue.io/

Up-regulated or higher (102):
AAMDC, ABAT, ABHD4, ACAA1, ACSF2, ACSL1, ADH6, AKR1C1, AKR1C2, AKR1C3, ALDH3A2, ALDH4A1, ALDH6A1, AMACR, ANG, ARMCX6, BAD, BBOX1, BCL6, BDH2, C5, CA2, CAT, CCNG2, CEBPA,
CEP70, CERS6, CES1, CES2, CFB, CLNS1A, COL4A3, CPNE3, CPS1, CYFIP2, CYP2B7P, CYP4F3, DACH1, DDB2, EDNRB, EHHADH, ELP1, ERBB2, F8, FADS1, FGG, FOXO4, FXYD2, GATM, GLUD1,
GOLGA8H, GPER1, GPM6A, GPM6B, GSTA1, GSTA4, HAUS4, HDAC6, HMGCS1, HMOX1, HOXA5, HSDL2, IMPA2, KAZN, KCNJ16, KLHDC2, KYNU, LY75, MAF, MINDY1, MSMO1, MTMR11, MVP, MXI1, NBR1,
NFIL3, NIPSNAP1, NMRK1, NSDHL, NUPR1, NXT2, PBLD, PDZK1, PGLS, PIK3R1, PTGER4, RBKS, RGS1, SCD, SESN1, SGK1, SIDT2, SLC3A1, SLC4A4, SNHG32, SULT1C2, SYNE2, TCEAL4, TMEM97, UVRAG,
VAT1, WWOX

Down-regulated or lower (126):
EPHA2, MCL1, AKAP12, CD9, SPRY4, KRT8, AREG, EPCAM, TMEM158, HK2, TENT4A, ARHGDIA, CXCL13, HOPX, GLRX, CALD1, ICAM1, PDLIM3, PNO1, COL15A1, MAFF, CCN1, IGHM, S100A2, FHL2,
UPP1, ACTA2, PHLDA2, FST, TFRC, CADM1, DLK1, TSPAN4, MYBPC1, MMP9, KRT23, SLN, GTF2A2, SOX4, LIF, ACKR1, GYG1, NOLC1, ITM2A, RAPGEF5, EIF4G1, PHLDA1, TPM4, DUSP5, FABP5,
CST7, THBS2, KRT18, EXOSC4, SDC2, CEMIP, FAT1, FAM3C, AP1S1, PGK1, SPTBN1, SLC2A1, SLCO4A1, FXYD5, HOMER1, FN1, ADM, F3, EZR, PEG3, WT1, IER3, DHRS2, ETS2, TM4SF1,
PKP2, HES1, PDLIM5, COL6A3, CAVIN1, ALDH1A3, SLC16A3, ACTR2, F2RL1, INPP1, DKK1, TGFB1, KLK10, EGR3, TNFRSF12A, SPTAN1, YAP1, SFRP4, ANXA1, TSPAN5, DUSP6, CD55, ELK3, SHC1, THY1,
EREG, ITGA6, ENO1, THBS1, TFPI, CEMIP2, CYTL1, PTBP1, MGP, CD24, SDC4, SFRP1, MAP2K3, AMIGO2, FOSL1, NRN1, XBP1, ACTG2, SLC35F2, SRPRA, TNC, CORO1A, SERPINE1, KIT, ERG,
CCL20
